Gene list: RPL12
Species: Homo sapiens
Database: Harmonizome dataset CM4AI KOLF21J CRISPRi Gene Perturbation Atlas
Description: ribosomal protein L12. Ribosomes, the organelles that catalyze protein synthesis, consist of a small 40S subunit and a large 60S subunit. Together these subunits are composed of 4 RNA species and approximately 80 structurally distinct proteins. This gene encodes a ribosomal protein that is a component of the 60S subunit. The protein belongs to the L11P family of ribosomal proteins. It is located in the cytoplasm. The protein binds directly to the 26S rRNA. This gene is co-transcribed with the U65 snoRNA, which is located in its fourth intron. As is typical for genes encoding ribosomal proteins, there are multiple processed pseudogenes of this gene dispersed through the genome. [provided by RefSeq, Jul 2008] (NCBI Entrez Gene Database, 6136)
Set type: gene perturbation
Association: gene-gene perturbation associations by differential expression of gene A following perturbation of gene B
Measurement: gene expression by RNA-seq

Increased expression (259):
RNF112, HLA-G, IGF1, LIX1, PKP3, SLC35G6, EGFLAM, SLC6A1, PGBDF, ZNF503, ZNF492, SLC26A9, CTRL, ARPC1B, NDST4, CFAP74, REG4, PCDHA8, ATP6AP2, CYP26C1, FAM3D, TAS2R5, CD5, KLHL35, MS4A6E,
SRPX2, XPNPEP2, SLC6A18, STKLD1, PERM1, PAX9, KYNU, LGI1, NUDT17, S100A3, S100A5, CRYGA, LBX2, KRT73, IL2RB, ADH7, TRPC5OS, RASSF6, MROH6, TTLL2, APOA2, MUSK, TLX3, MFAP5, FLI1,
TAL2, SLC39A4, GCKR, TRPV2, OR1L6, TMEM79, OR6A2, MYO16, PRB4, CATSPERT, COQ8A, YIPF7, OR2T8, CEACAM8, C1QTNF9B, TMPRSS5, PROC, ASB4, FCMR, IMPG2, KHDC1L, H1-6, CCDC9B, ITPRID1, EPCIP,
DNAAF19, PNMA6F, TEX50, ANKRD42-DT, NHERF4, SPAAR, SMIM31, POU2AF2, CPHXL, MEIOSIN, TBX10, GATA3, APOBEC4, RNF113B, SH3TC2, PDE1B, CACNA1S, CXCL14, LDHAL6A, CBLN3, THPO, VIT, CCDC17, C1QTNF9, MYOT,
RASAL3, PARVG, PRDM7, CSF2, PRG4, PCDHGC4, PNPLA1, ARMC12, VCX3A, CEP57L1, GLIPR1L2, CCR9, TLE6, POTEI, CCL27, ARHGAP20, CLIC5, CST1, CXCR6, KRT222, EMX2, IL21R, ERICH6B, NIPAL4, CD5L,
SPATA3, FNDC9, GAL3ST2, CARNS1, AMER2, PSORS1C2, PSORS1C1, DNAJC22, ACSM4, ANKRD62, HSF4, KRT15, APOH, PCDHGB1, NPPA, CPA2, TAF7L, DLX3, NT5C1B, DAPL1, PSG3, CASQ1, CNR1, LGALS9C, SMPD1,
BHLHA15, OR52N2, PHACTR3, PHACTR1, PLCL1, ITGB2, CBX8, FIBIN, SHISA8, IL1A, TEX19, SLC22A24, EMILIN1, SIAH3, LRRK2, MLIP, ASTL, SVOP, PHOX2A, TMC2, SOX30, KCNK18, TMSB15B, ZNF804A, PADI3,
AMDHD1, SLX1A, LRRC38, ASCL1, ABCD2, CLNK, OXER1, LOXL4, ETV2, RNF39, GPAT2, FGF3, EN2, CPLX4, RBP4, RBP2, DCST1, IRX1, PRAP1, ASAH2, OR56B1, WBP2NL, APOL6, CD86, GPBAR1,
H2AJ, PDK3, CCDC39, ACP5, KLHL8, S1PR1, COL25A1, CCDC63, TRMT61A, METTL8, PARP4, CENPO, MAGOHB, TFRC, OTUD7B, THAP11, SEL1L3, PKNOX2, PDK2, CELF4, ATP6V0B, AASDHPPT, SCOC, TMEM278, SMAGP,
AKT1S1, FPR1, ID4, C2CD4D, MFSD2A, ACVR2A, BAIAP2L1, GLI3, SLC37A2, KAZN, ANKRD49, FHIP1A, LAMTOR4, GTF2B, AKAP1, LSM2, RGS10, SOX10, ASAH1, HEPH, KNOP1, USH2A, HHLA1, ATP6AP1, SLC25A42,
EIF1AX, UGGT2, TM2D3, FURIN, LZTS1, PPP1R15B, ELAVL2, ZNF830, WDR90

Decreased expression (128):
- FBP2 (fructose-bisphosphatase 2)
- ELAPOR1 (endosome-lysosome associated apoptosis and autophagy regulator 1)
- ACHE (acetylcholinesterase (Yt blood group))
- AQP4 (aquaporin 4)
- SIX1 (SIX homeobox 1)
- TRIM27 (tripartite motif containing 27)
- MYT1L (myelin transcription factor 1 like)
- ATP13A4 (ATPase 13A4)
- GABRB1 (gamma-aminobutyric acid type A receptor subunit beta1)
- OVOL1 (ovo like transcriptional repressor 1)
- CCDC121 (coiled-coil domain containing 121)
- RAD51AP2 (RAD51 associated protein 2)
- IFIT2 (interferon induced protein with tetratricopeptide repeats 2)
- CIMAP1B (ciliary microtubule associated protein 1B)
- CDH9 (cadherin 9)
- PLIN1 (perilipin 1)
- C11orf86 (chromosome 11 open reading frame 86)
- TPPP (tubulin polymerization promoting protein)
- TNFSF4 (TNF superfamily member 4)
- SLC20A2 (solute carrier family 20 member 2)
- GPR78 (G protein-coupled receptor 78)
- KCNJ2 (potassium inwardly rectifying channel subfamily J member 2)
- IRX3 (iroquois homeobox 3)
- CORIN (corin, serine peptidase)
- SH2D5 (SH2 domain containing 5)
- SGPP2 (sphingosine-1-phosphate phosphatase 2)
- MRPL53 (mitochondrial ribosomal protein L53)
- TNFRSF10C (TNF receptor superfamily member 10c)
- TTC3 (tetratricopeptide repeat domain 3)
- SLC6A12 (solute carrier family 6 member 12)
- CPLANE2 (ciliogenesis and planar polarity effector complex subunit 2)
- TRIM7 (tripartite motif containing 7)
- LOXHD1 (lipoxygenase homology PLAT domains 1)
- CCDC196 (coiled-coil domain containing 196)
- AIF1 (allograft inflammatory factor 1)
- SLC25A34 (solute carrier family 25 member 34)
- H4C11 (H4 clustered histone 11)
- ADAM18 (ADAM metallopeptidase domain 18)
- LOC124902436 (talanin)
- NPM2 (nucleophosmin/nucleoplasmin 2)
- BTG4 (BTG anti-proliferation factor 4)
- PNMA8C (PNMA family member 8C)
- TRMO (tRNA methyltransferase O)
- CFAP65 (cilia and flagella associated protein 65)
- ZAR1L (zygote arrest 1 like)
- PCDHGC3 (protocadherin gamma subfamily C, 3)
- SLC31A2 (solute carrier family 31 member 2)
- SPATA9 (spermatogenesis associated 9)
- TAPBPL (TAP binding protein like)
- AAGAB (alpha and gamma adaptin binding protein)
- GATA1 (GATA binding protein 1)
- BAALC (BAALC binder of MAP3K1 and KLF4)
- KLHL5 (kelch like family member 5)
- ARL9 (ARF like GTPase 9)
- SLC7A11 (solute carrier family 7 member 11)
- C6orf62 (chromosome 6 open reading frame 62)
- CMKLR1 (chemerin chemokine-like receptor 1)
- DBP (D-box binding PAR bZIP transcription factor)
- PLEKHB1 (pleckstrin homology domain containing B1)
- CD247 (CD247 molecule)
- AOAH (acyloxyacyl hydrolase)
- CREBBP (CREB binding lysine acetyltransferase)
- JDP2 (Jun dimerization protein 2)
- NSMCE2 (NSE2 SUMO ligase component of SMC5/6 complex)
- SLC35A5 (solute carrier family 35 member A5)
- MARK1 (microtubule affinity regulating kinase 1)
- FAT1 (FAT atypical cadherin 1)
- TOX3 (TOX high mobility group box family member 3)
- EPC2 (enhancer of polycomb 2)
- NAGLU (N-acetyl-alpha-glucosaminidase)
- FMO5 (flavin containing dimethylaniline monoxygenase 5)
- CLPSL2 (colipase like 2)
- DDX60L (DExD/H-box 60 like)
- GINS2 (GINS complex subunit 2)
- TAF4B (TATA-box binding protein associated factor 4b)
- DENND1A (DENN domain containing 1A)
- ISG20 (interferon stimulated exonuclease gene 20)
- FAM110D (family with sequence similarity 110 member D)
- DDX47 (DEAD-box helicase 47)
- SLC2A3 (solute carrier family 2 member 3)
- WDR70 (WD repeat domain 70)
- PPP4R4 (protein phosphatase 4 regulatory subunit 4)
- EGFL8 (EGF like domain multiple 8)
- FAM124A (family with sequence similarity 124 member A)
- TMEM229B (transmembrane protein 229B)
- RHOC (ras homolog family member C)
- PACS2 (phosphofurin acidic cluster sorting protein 2)
- SRCAP (Snf2 related CREBBP activator protein)
- ZNF530 (zinc finger protein 530)
- LBH (LBH regulator of Wnt signaling pathway)
- LPCAT1 (lysophosphatidylcholine acyltransferase 1)
- TMEM68 (transmembrane protein 68)
- ARPIN (actin related protein 2/3 complex inhibitor)
- DPYS (dihydropyrimidinase)
- PIGM (phosphatidylinositol glycan anchor biosynthesis class M)
- HPF1 (histone PARylation factor 1)
- USP53 (ubiquitin specific peptidase 53)
- ZNF532 (zinc finger protein 532)
- DNAJB4 (DnaJ heat shock protein family (Hsp40) member B4)
- HEATR3 (HEAT repeat containing 3)
- MEF2A (myocyte enhancer factor 2A)
- MCAM (melanoma cell adhesion molecule)
- GPR37 (G protein-coupled receptor 37)
- ZBTB7C (zinc finger and BTB domain containing 7C)
- TMEM190 (transmembrane protein 190)
- CLHC1 (clathrin heavy chain linker domain containing 1)
- RYR1 (ryanodine receptor 1)
- IRF2BP2 (interferon regulatory factor 2 binding protein 2)
- ASPH (aspartate beta-hydroxylase)
- ATG13 (autophagy related 13)
- PGBD1 (piggyBac transposable element derived 1)
- WDR37 (WD repeat domain 37)
- AFMID (arylformamidase)
- RALGAPA2 (Ral GTPase activating protein catalytic subunit alpha 2)
- ARMH1 (armadillo like helical domain containing 1)
- ANKRD54 (ankyrin repeat domain 54)
- MCCC2 (methylcrotonyl-CoA carboxylase subunit 2)
- TTC9C (tetratricopeptide repeat domain 9C)
- PGPEP1 (pyroglutamyl-peptidase I)
- ENTREP2 (endosomal transmembrane epsin interactor 2)
- AGAP9 (ArfGAP with GTPase domain, ankyrin repeat and PH domain 9)
- PPID (peptidylprolyl isomerase D)
- PAMR1 (peptidase domain containing associated with muscle regeneration 1)
- SAP30BP (SAP30 binding protein)
- DNAJC1 (DnaJ heat shock protein family (Hsp40) member C1)
- DNHD1 (dynein heavy chain domain 1)
- NUMBL (NUMB like endocytic adaptor protein)
- STRAP (serine/threonine kinase receptor associated protein)
